Organism: Homo sapiens
Source: Harmonizome dataset LINCS L1000 CMAP Signatures of Differentially Expressed Genes for Small Molecules
Set type: small molecule perturbation
Association: gene-small molecule associations by differential expression of gene following small molecule perturbation
Measurement: gene expression by L1000 assay

Increased expression (44):
- MT1E (metallothionein 1E)
- EPHB2 (EPH receptor B2)
- DMBT1 (deleted in malignant brain tumors 1)
- NELL2 (neural EGFL like 2)
- ZBTB18 (zinc finger and BTB domain containing 18)
- TPSAB1 (tryptase alpha/beta 1)
- ZNF91 (zinc finger protein 91)
- TFAP2B (transcription factor AP-2 beta)
- IGFBP7 (insulin like growth factor binding protein 7)
- FAM117A (family with sequence similarity 117 member A)
- CPA3 (carboxypeptidase A3)
- TPSB2 (tryptase beta 2)
- PLK1 (polo like kinase 1)
- SCGB1A1 (secretoglobin family 1A member 1)
- FCER1A (Fc epsilon receptor Ia)
- JADE2 (jade family PHD finger 2)
- ANPEP (alanyl aminopeptidase, membrane)
- SLC39A8 (solute carrier family 39 member 8)
- SERPINF1 (serpin family F member 1)
- FOSL1 (FOS like 1, AP-1 transcription factor subunit)
- AURKA (aurora kinase A)
- 1060P11.3
- TNIK (TRAF2 and NCK interacting kinase)
- TOB1 (transducer of ERBB2, 1)
- UBE2S (ubiquitin conjugating enzyme E2 S)
- SORL1 (sortilin related receptor 1)
- ITGA6 (integrin subunit alpha 6)
- ALCAM (activated leukocyte cell adhesion molecule)
- PMP22 (peripheral myelin protein 22)
- HPCAL1 (hippocalcin like 1)
- C6orf62 (chromosome 6 open reading frame 62)
- TOX3 (TOX high mobility group box family member 3)
- ITGB1BP1 (integrin subunit beta 1 binding protein 1)
- FHL1 (four and a half LIM domains 1)
- TENT5A (terminal nucleotidyltransferase 5A)
- CHRDL1 (chordin like 1)
- RPS21 (ribosomal protein S21)
- COL13A1 (collagen type XIII alpha 1 chain)
- PLAC8 (placenta associated 8)
- ZNF652 (zinc finger protein 652)
- RGS1 (regulator of G protein signaling 1)
- CERS6 (ceramide synthase 6)
- DLK1 (delta like non-canonical Notch ligand 1)
- RPS11 (ribosomal protein S11)

Decreased expression (51):
- AMFR (autocrine motility factor receptor)
- AMIGO2 (adhesion molecule with Ig like domain 2)
- ANO1 (anoctamin 1)
- ARPP19 (cAMP regulated phosphoprotein 19)
- ATP1B1 (ATPase Na+/K+ transporting subunit beta 1)
- BHLHE41 (basic helix-loop-helix family member e41)
- CA12 (carbonic anhydrase 12)
- CCL5 (C-C motif chemokine ligand 5)
- CD200 (CD200 molecule)
- CD24 (CD24 molecule)
- CDK1 (cyclin dependent kinase 1)
- CXCL5 (C-X-C motif chemokine ligand 5)
- DEPP1 (DEPP autophagy regulator 1)
- DNAJB1 (DnaJ heat shock protein family (Hsp40) member B1)
- DNAJB9 (DnaJ heat shock protein family (Hsp40) member B9)
- ESR1 (estrogen receptor 1)
- FIS1 (fission, mitochondrial 1)
- GPRC5A (G protein-coupled receptor class C group 5 member A)
- HBB (hemoglobin subunit beta)
- HILPDA (hypoxia inducible lipid droplet associated)
- HMGA2 (high mobility group AT-hook 2)
- HOXA5 (homeobox A5)
- HPGD (15-hydroxyprostaglandin dehydrogenase)
- HSPA1A (heat shock protein family A (Hsp70) member 1A)
- IGF2BP3 (insulin like growth factor 2 mRNA binding protein 3)
- IRS1 (insulin receptor substrate 1)
- ISG20 (interferon stimulated exonuclease gene 20)
- KRT13 (keratin 13)
- KRT23 (keratin 23)
- MDK (midkine)
- MTHFD2 (methylenetetrahydrofolate dehydrogenase (NADP+ dependent) 2, methenyltetrahydrofolate cyclohydrolase)
- PCLAF (PCNA clamp associated factor)
- PCNA (proliferating cell nuclear antigen)
- POU2AF1 (POU class 2 homeobox associating factor 1)
- PPP1R3C (protein phosphatase 1 regulatory subunit 3C)
- PSD3 (pleckstrin and Sec7 domain containing 3)
- RNMT (RNA guanine-7 methyltransferase)
- RRM2 (ribonucleotide reductase regulatory subunit M2)
- SAT1 (spermidine/spermine N1-acetyltransferase 1)
- SFRP4 (secreted frizzled related protein 4)
- SLC30A1 (solute carrier family 30 member 1)
- SPEN (spen family transcriptional repressor)
- TFPI2 (tissue factor pathway inhibitor 2)
- TM4SF1 (transmembrane 4 L six family member 1)
- TOMM70 (translocase of outer mitochondrial membrane 70)
- TOP2A (DNA topoisomerase II alpha)
- UBE2A (ubiquitin conjugating enzyme E2 A)
- UBE2C (ubiquitin conjugating enzyme E2 C)
- VCAM1 (vascular cell adhesion molecule 1)
- VLDLR (very low density lipoprotein receptor)
- WWTR1 (WW domain containing transcription regulator 1)

Gene set: BRD-K90382497_GW-843682X_HT29_24_h_0.37_um
